Organism: Homo sapiens
Source: Harmonizome dataset Tahoe Therapeutics Tahoe 100M Perturbation Atlas
Set type: drug perturbation
Association: gene-drug perturbation associations by differential expression of gene following drug perturbation
Measurement: gene expression by RNA-seq

Increased expression (100):
- HSPA5 (heat shock protein family A (Hsp70) member 5)
- LAMC2 (laminin subunit gamma 2)
- TPT1 (tumor protein, translationally-controlled 1)
- DCBLD2 (discoidin, CUB and LCCL domain containing 2)
- LMO7 (LIM domain 7)
- NPM1 (nucleophosmin 1)
- CALM2 (calmodulin 2)
- ASPH (aspartate beta-hydroxylase)
- HMGB2 (high mobility group box 2)
- TM4SF1 (transmembrane 4 L six family member 1)
- AHNAK (AHNAK nucleoprotein)
- HNRNPH1 (heterogeneous nuclear ribonucleoprotein H1)
- RAD21 (RAD21 cohesin complex component)
- LAMB3 (laminin subunit beta 3)
- PTMA (prothymosin alpha)
- HNRNPA2B1 (heterogeneous nuclear ribonucleoprotein A2/B1)
- YWHAZ (tyrosine 3-monooxygenase/tryptophan 5-monooxygenase activation protein zeta)
- TRIO (trio Rho guanine nucleotide exchange factor)
- CCND1 (cyclin D1)
- MARCHF6 (membrane associated ring-CH-type finger 6)
- NAP1L1 (nucleosome assembly protein 1 like 1)
- SLC38A1 (solute carrier family 38 member 1)
- KDM3A (lysine demethylase 3A)
- EXT1 (exostosin glycosyltransferase 1)
- HNRNPU (heterogeneous nuclear ribonucleoprotein U)
- ANXA2 (annexin A2)
- ATP1B1 (ATPase Na+/K+ transporting subunit beta 1)
- PLEC (plectin)
- DDX5 (DEAD-box helicase 5)
- ARL6IP1 (ARL6 interacting reticulophagy regulator 1)
- KRT7 (keratin 7)
- SDC4 (syndecan 4)
- ALCAM (activated leukocyte cell adhesion molecule)
- NAMPT (nicotinamide phosphoribosyltransferase)
- KLF6 (KLF transcription factor 6)
- CAVIN1 (caveolae associated protein 1)
- EIF3A (eukaryotic translation initiation factor 3 subunit A)
- NCOA7 (nuclear receptor coactivator 7)
- LMNA (lamin A/C)
- G2E3 (G2/M-phase specific E3 ubiquitin protein ligase)
- RPS24 (ribosomal protein S24)
- CD2AP (CD2 associated protein)
- ARHGAP5 (Rho GTPase activating protein 5)
- APP (amyloid beta precursor protein)
- DDX3X (DEAD-box helicase 3 X-linked)
- SAMD4A (sterile alpha motif domain containing 4A)
- CTNND1 (catenin delta 1)
- TAF1D (TATA-box binding protein associated factor, RNA polymerase I subunit D)
- KPNB1 (karyopherin subunit beta 1)
- KCNQ5 (potassium voltage-gated channel subfamily Q member 5)
- NEDD4L (NEDD4 like E3 ubiquitin protein ligase)
- CD55 (CD55 molecule (Cromer blood group))
- LPP (LIM domain containing preferred translocation partner in lipoma)
- HIF1A (hypoxia inducible factor 1 subunit alpha)
- SMURF2 (SMAD specific E3 ubiquitin protein ligase 2)
- ANLN (anillin, actin binding protein)
- RPL6 (ribosomal protein L6)
- SVIL (supervillin)
- HNRNPK (heterogeneous nuclear ribonucleoprotein K)
- TMSB4X (thymosin beta 4 X-linked)
- MYL12B (myosin light chain 12B)
- SPSB1 (splA/ryanodine receptor domain and SOCS box containing 1)
- SCD (stearoyl-CoA desaturase)
- TMEM263 (transmembrane protein 263)
- RHEB (Ras homolog, mTORC1 binding)
- DNAJC5 (DnaJ heat shock protein family (Hsp40) member C5)
- YBX3 (Y-box binding protein 3)
- SMG7 (SMG7 nonsense mediated mRNA decay factor)
- EREG (epiregulin)
- ABL2 (ABL proto-oncogene 2, non-receptor tyrosine kinase)
- PPP6R3 (protein phosphatase 6 regulatory subunit 3)
- MYH9 (myosin heavy chain 9)
- UBE2E2 (ubiquitin conjugating enzyme E2 E2)
- PLAU (plasminogen activator, urokinase)
- ASAP1 (ArfGAP with SH3 domain, ankyrin repeat and PH domain 1)
- SCEL (sciellin)
- CAPN2 (calpain 2)
- EIF3E (eukaryotic translation initiation factor 3 subunit E)
- SMYD3 (SET and MYND domain containing 3)
- PGBD5 (piggyBac transposable element derived 5)
- SGMS2 (sphingomyelin synthase 2)
- RPL34 (ribosomal protein L34)
- AHNAK2 (AHNAK nucleoprotein 2)
- RHOBTB3 (Rho related BTB domain containing 3)
- EPCAM (epithelial cell adhesion molecule)
- DSCAM (DS cell adhesion molecule)
- NFKBIZ (NFKB inhibitor zeta)
- CENPE (centromere protein E)
- RASAL2 (RAS protein activator like 2)
- SLC6A14 (solute carrier family 6 member 14)
- SMAD3 (SMAD family member 3)
- ARF1 (ARF GTPase 1)
- IER3 (immediate early response 3)
- NR3C1 (nuclear receptor subfamily 3 group C member 1)
- BHLHE40 (basic helix-loop-helix family member e40)
- SIPA1L1 (signal induced proliferation associated 1 like 1)
- NUCKS1 (nuclear casein kinase and cyclin dependent kinase substrate 1)
- TFRC (transferrin receptor)
- ARB2A (ARB2 cotranscriptional regulator A)
- CCDC47 (coiled-coil domain containing 47)

Decreased expression (100):
- GAPDH (glyceraldehyde-3-phosphate dehydrogenase)
- POTEF (POTE ankyrin domain family member F)
- NDRG1 (N-myc downstream regulated 1)
- IGFBP3 (insulin like growth factor binding protein 3)
- FTL (ferritin light chain)
- HSP90B1 (heat shock protein 90 beta family member 1)
- PABPC1 (poly(A) binding protein cytoplasmic 1)
- TSC22D2 (TSC22 domain family member 2)
- FTH1 (ferritin heavy chain 1)
- HMGA1 (high mobility group AT-hook 1)
- P4HB (prolyl 4-hydroxylase subunit beta)
- ZFP36L1 (ZFP36 like 1 zinc finger CCCH-type)
- ERO1A (endoplasmic reticulum oxidoreductase 1 alpha)
- APLP2 (amyloid beta precursor like protein 2)
- IFI27 (interferon alpha inducible protein 27)
- LDHA (lactate dehydrogenase A)
- HSP90AB1 (heat shock protein 90 alpha family class B member 1)
- VEGFA (vascular endothelial growth factor A)
- GRB10 (growth factor receptor bound protein 10)
- GPRC5A (G protein-coupled receptor class C group 5 member A)
- P4HA1 (prolyl 4-hydroxylase subunit alpha 1)
- PCBP2 (poly(rC) binding protein 2)
- FAM13A (family with sequence similarity 13 member A)
- RBPJ (recombination signal binding protein for immunoglobulin kappa J region)
- UBC (ubiquitin C)
- UBA6 (ubiquitin like modifier activating enzyme 6)
- ACTG1 (actin gamma 1)
- MSN (moesin)
- SLC2A1 (solute carrier family 2 member 1)
- PKM (pyruvate kinase M1/2)
- FOSL1 (FOS like 1, AP-1 transcription factor subunit)
- LOC112694756 (uncharaterized LOC112694756)
- RPS6 (ribosomal protein S6)
- IFITM3 (interferon induced transmembrane protein 3)
- FXR1 (FMR1 autosomal homolog 1)
- MXD1 (MAX dimerization protein 1)
- SLC2A3 (solute carrier family 2 member 3)
- RPS23 (ribosomal protein S23)
- PPDPF (pancreatic progenitor cell differentiation and proliferation factor)
- FNDC3B (fibronectin type III domain containing 3B)
- PDIA3 (protein disulfide isomerase family A member 3)
- HSP90AA1 (heat shock protein 90 alpha family class A member 1)
- GBE1 (1,4-alpha-glucan branching enzyme 1)
- MRPS6 (mitochondrial ribosomal protein S6)
- HLA-A (major histocompatibility complex, class I, A)
- ADAM9 (ADAM metallopeptidase domain 9)
- IFITM1 (interferon induced transmembrane protein 1)
- EIF1 (eukaryotic translation initiation factor 1)
- ENO2 (enolase 2)
- CLDN4 (claudin 4)
- FN1 (fibronectin 1)
- PLOD2 (procollagen-lysine,2-oxoglutarate 5-dioxygenase 2)
- FAM3C (FAM3 metabolism regulating signaling molecule C)
- RNF145 (ring finger protein 145)
- G0S2 (G0/G1 switch 2)
- EEF2 (eukaryotic translation elongation factor 2)
- YBX1 (Y-box binding protein 1)
- ENO1 (enolase 1)
- PHLDA1 (pleckstrin homology like domain family A member 1)
- TMBIM6 (transmembrane BAX inhibitor motif containing 6)
- IFI6 (interferon alpha inducible protein 6)
- DSTN (destrin, actin depolymerizing factor)
- HERC5 (HECT and RLD domain containing E3 ubiquitin protein ligase 5)
- PDIA6 (protein disulfide isomerase family A member 6)
- UPP1 (uridine phosphorylase 1)
- WASF2 (WASP family member 2)
- EEF1G (eukaryotic translation elongation factor 1 gamma)
- HLA-B (major histocompatibility complex, class I, B)
- AKAP9 (A-kinase anchoring protein 9)
- DDX60 (DExD/H-box helicase 60)
- BNIP3L (BCL2 interacting protein 3 like)
- EIF2AK2 (eukaryotic translation initiation factor 2 alpha kinase 2)
- ISG15 (ISG15 ubiquitin like modifier)
- RPS19 (ribosomal protein S19)
- ARRDC3 (arrestin domain containing 3)
- MBOAT2 (membrane bound glycerophospholipid O-acyltransferase 2)
- LGALS3BP (galectin 3 binding protein)
- ADAR (adenosine deaminase RNA specific)
- TAPBP (TAP binding protein)
- RPLP2 (ribosomal protein lateral stalk subunit P2)
- RIOK3 (RIO kinase 3)
- CCNL1 (cyclin L1)
- SEMA3B (semaphorin 3B)
- RPS12 (ribosomal protein S12)
- PFN1 (profilin 1)
- KMT2E (lysine methyltransferase 2E (inactive))
- CDCP1 (CUB domain containing protein 1)
- FHIP1A (FHF complex subunit HOOK interacting protein 1A)
- FOS (Fos proto-oncogene, AP-1 transcription factor subunit)
- S100A6 (S100 calcium binding protein A6)
- MDK (midkine)
- QSOX1 (quiescin sulfhydryl oxidase 1)
- CD109 (CD109 molecule)
- SPINT2 (serine peptidase inhibitor, Kunitz type 2)
- RYBP (RING1 and YY1 binding protein)
- RHOA (ras homolog family member A)
- HSPB1 (heat shock protein family B (small) member 1)
- RPL8 (ribosomal protein L8)
- FAM162A (family with sequence similarity 162 member A)
- RPS13 (ribosomal protein S13)

Set: S-Adenosyl-L-methionine (disulfate tosylate)_NCI-H2347
S-Adenosyl-L-methionine (disulfate tosylate) perturbation in NCI-H2347 cell line (Tahoe Therapeutics)
